Set: Rotenonic-Acid
Species: Homo sapiens
Database: Enrichr library LINCS L1000 Chem Pert Consensus Sigs
Set type: genes differentially expressed after treatment with a drug or compound
Resource: https://maayanlab.cloud/sigcom-lincs/#/Download

Up-regulated or higher (246):
A2M, ACO1, ACO2, ACTA2, ACTG2, ADAM8, ADAMTS5, ADCY1, ADD3, AGTR1, AKAP1, AKAP12, AKT3, ALDH1A3, ALDH4A1, ANGPTL4, ANXA1, ANXA10, ANXA3, APOLD1, AREG, ARG1, ARHGEF6, ARL6IP1, ASPH,
ASPN, ATAD2, ATF5, ATP6V0E2, BEX1, BEX3, BHLHE41, BICC1, BPI, BTBD3, C1R, C1S, C3, CALD1, CASP2, CCDC86, CCN1, CCNB2, CCNL2, CD2, CD36, CDH1, CENPB, CILP, CLC,
COL10A1, COL15A1, COL3A1, COPS7A, CORO1A, CSNK1E, CSRP1, CST7, CTNND2, CTSG, CTSK, CXCL12, CXCL3, CXCL8, CXCL9, CYTL1, DDAH1, DDR2, DDX21, DDX5, DEFA4, DIPK1A, DNAJA3, DPT, DPYSL3,
DYSF, EDIL3, EDNRB, EFCAB14, EFEMP1, EGR2, EIF3D, EIF5A, EPCAM, FABP4, FANCG, FAP, FGF1, FMO1, FST, FUBP1, FYB1, GBP1, GOLGA8A, GPI, GPRC5B, GRAMD2B, GREM1, GSAP, GSN,
GSTK1, GZMA, HAS2, HBEGF, HLA-A, HLA-B, HSD17B2, HTRA1, IFRD2, IGF1, IKBKE, IL17RB, IL1B, IL20RA, IMPDH2, INHBB, IRS1, ITM2A, JAG1, KCNJ16, KRT17, KRT7, LGALS3BP, LGALS4, LHFPL6,
LIPG, LOX, LOXL2, LRFN4, LRIG1, LRRC15, MAP7, MARCKS, MATN2, MBP, MCM4, MCOLN1, MET, MPO, MPPED2, MRPS16, MRPS33, MTCL1, MTHFD1, MYBPC1, NAP1L3, NCK1, NKX2-2, NOLC1, NRN1,
NSUN5, NTRK2, NUP85, NUTF2, OGN, OPHN1, OR51E2, PCDH9, PCNA, PDE4DIP, PDE8B, PEBP1, PFKP, PHLDA1, PHLDA3, PLAT, PLK1, PLOD2, PMP2, POU4F1, PPIF, PPM1E, PRG2, PRKDC, PRRX1,
PTPRCAP, PTPRZ1, PTX3, PUS1, PVALB, RAB15, RCAN1, RFNG, RGS1, RGS10, RGS4, RNASE3, RPL36, RPS17, S100B, S100P, SAC3D1, SAMD4A, SCD5, SCRG1, SFRP1, SFRP4, SGCE, SIGMAR1, SIRPA,
SLC39A14, SLC43A1, SLC4A4, SLC6A1, SLC75A1, SMARCA1, SNAI2, SOX10, SOX9, SPARC, SPHK1, SPINK2, SPOCK1, SRM, SSBP1, STAP1, STC2, STK10, SUCLG2, TAGLN, TBC1D4, TCN1, TCTN2, TESC, TEX2,
TEX261, TFF3, TG, TGFBR2, THBS1, THBS2, THBS4, TIMM9, TIMP3, TLR4, TNFAIP6, TNIK, TNS3, TRIM9, TSHR, UTP14A, VAMP1, VCAM1, ZBTB20, ZFHX4, ZNF512B

Down-regulated or lower (239):
BTG3, FAR2, CRYBG1, IL13RA2, SCGB1A1, CASP8, MAPKAPK2, OVGP1, C2CD2, TSPAN13, MYO5C, YPEL5, RAB11FIP1, RNF44, CYB5A, ATP2B1, CETN2, ACOX2, CDKN1C, TBC1D9, ATP6V0D1, TMEM45A, KIAA0232, ASS1, MDK,
FGFR4, CEACAM5, IGFBP6, ADIPOR1, PLIN3, COXFA4L2, NAT2, CAPG, CRABP2, EMP2, EMX2, VAMP8, SCGB1D2, TXNDC9, VAPA, GCHFR, ALDH3A2, MT1G, TFPI, GALNT14, IMPA2, MSMO1, SIAH2, SVIL, AOC1,
IGFBP2, MSRB1, NAGK, DACH1, ALDH2, IDS, NPTX2, ADGRL2, GDE1, BAZ2B, CLU, BLNK, WFDC2, SIDT1, SYBU, DNAJB9, CYP4B1, PPM1A, ATF7IP, TPM4, UBE2B, HSPA2, FRYL, MUC5B, MAGEA6,
CEP70, FAM171A1, NRGN, LGALS3, VWA5A, ISG20, SOSTDC1, INPP5A, HTATIP2, GALC, ABHD6, ZNF232, SP140L, HGF, LRRFIP1, PRPF4, HMGN3, NEDD9, ANO3, IDI1, CYB5R2, CPM, CD40, FRY, IRF9,
SH3GLB1, CD2AP, ZNF91, HMGCS1, PSMB3, QPRT, SLC38A1, NAPA, NLRP2, NYNRIN, MS4A6A, WT1, SCAF11, ARHGEF3, TRIM38, HSPA8, CASP7, FBXW7, ETNK1, IFITM2, GPC4, WDR26, ALDH1A2, PLBD1, PGAM1,
STAT3, IFITM3, APOBEC3G, ZNF432, BTG2, BPGM, MDFIC, NDNF, HSD11B1, SELENBP1, RBM47, TNFSF10, ZCCHC10, TMEM158, NSG1, MX1, ITGA8, RANBP9, SPON1, PROM1, PLAC8, CRYM, SLC44A4, CA12, GAB2,
FABP6, RHOB, CLCA4, STK26, ISYNA1, PLA2G2A, TNNT1, PSMF1, STK38L, TPD52L1, NELL2, DNM1L, LRRC49, AFF1, PAK1, ARPP19, KRT18, FAM13A, RTP4, MYO5A, SSBP2, RORA, SLC7A8, IFITM1, RAP1GAP2,
ADAMTS1, CKB, EIF5, RIOK3, AQP1, ITPRID2, NSDHL, MUC4, UVRAG, CACNA2D3, MMP1, ZNF586, TUBA1A, USP3, CLCA1, RBP1, KRT19, SEZ6L2, IFI27, MAGEA3, RNH1, IL1R1, ALAS2, STK3, LDOC1,
SEMA4C, HOXB2, OSR2, AHSP, CLIC1, LPAR6, CLIC5, TMEM131, ATXN1, CLTB, IFI30, PLCB1, ZNF117, BLVRB, GRK5, HBP1, ACKR3, GULP1, GSTA4, PFDN5, SC5D, NT5DC2, AAMDC, CUX1, MMP10,
SLC11A2, CNOT4, XK, SINHCAF, CEACAM6, DHRS2, NAT1, CD46, MAGEA12, PKM, CDK19, S100A11, LAP3, UGT2B17
